Idarubicin (hydrochloride)_HEC-1-A
Homo sapiens, Harmonizome dataset Tahoe Therapeutics Tahoe 100M Perturbation Atlas

Idarubicin (hydrochloride) perturbation in HEC-1-A cell line (Tahoe Therapeutics)

Set type: drug perturbation
Association: gene-drug perturbation associations by differential expression of gene following drug perturbation
Measurement: gene expression by RNA-seq

Increased expression (100):
GAPDH RPS6 HSP90B1 LAMB3 GOLGA4 HSPA5 PPP1R15A TTC3 EEF2 GOLGB1 RPS2 EGR1 LAMA4 FTH1 RUNX1 MACC1 AKAP12 EIF1 MT2A DIAPH3 ANKRD11 FLNA MKI67 GARS1 VMP1
PABPC1 RAD51B LAMC2 CALR RPL4 FOSB SRRM2 EZR AKAP9 SIPA1L3 HSPA8 SSH2 HSP90AA1 ATF4 IGF2BP2 EEF1G RACK1 SEPTIN9 CAPN2 YBX1 ASH1L NEDD4L NDRG1 BRD2 TJP1
AGAP1 BBS9 GPRC5A BNIP3 ARID4B P4HB ETS1 NFX1 EXT1 TIMP2 KTN1 AXL CD55 BPTF CDK13 NFE2L1 ANXA1 EPB41L2 POLR2A CEP128 WNK1 IARS1 LOC102724023 EIF3A RSL1D1
LSR TMF1 RABGEF1 PGAM4 BRCA1 CTNND1 BHLHE40 AKAP13 BBX PRRC2C BAZ2A HSP90AB1 FNIP1 ARIH1 STC2 GYS1 SEC24D CFAP44 GNAS OSBPL8 CCDC88A PRKCA RPS17 DHX40 SEC31A

Decreased expression (100):
DCBLD2, HNRNPA2B1, TBL1XR1, ITGB8, PAX8, RHEX, APP, ANKRD10, ASPH, LDHA, TPT1, KRT7, ITGB1, POTEF, PGK1, RBMS3, ACTR3, ZNF292, AHNAK, ALCAM, DDX5, CCND1, TMSB4X, RPL23, EIF4A2,
PRELID2, PSD3, SLC25A36, TM9SF3, ADAM9, PLEKHB2, SBF2, ABCC3, HNRNPU, DHX9, NRIP1, RPL19, UBE2D2, AFDN, USP9X, LIMCH1, MKLN1, ARL6IP1, OGA, RPS24, KDM3A, B2M, PPP2CA, PTBP2, SRSF1,
ACTN4, FRAS1, FTL, G3BP1, TMSB10, NCKAP1, RPS5, RASA2, S100A6, SORL1, SPINT2, HMGA1, KRT18, EREG, ARHGAP29, DDX17, TJP2, DPP4, HNRNPD, ADAM10, MACROD2, LPP, TRIM2, ZMYM2, ZBTB20,
ACACA, UBR5, ARHGAP26, CALM3, RASA3, MATR3, MARCHF6, DSCAML1, RFC3, RPL32, H3-3B, ANKRD28, FXR1, FHIP1A, FIGN, NDFIP1, PAN3, RLF, SEC14L1, GNB1, SUMF1, HNRNPK, VDAC1, RAD21, RYK
